# CPC006 HEPG2 6H-cay10594-20.0

Organism: Homo sapiens
Source: Enrichr library LINCS L1000 Chem Pert
Set type: genes differentially expressed after treatment with a drug or compound
Resource: https://clue.io/

Up-regulated or higher (60):
ABI2, ADH5, AHR, AIF1, ANP32A, APBA1, ARIH1, ASPN, ASRGL1, ATP11B, ATP2A3, BATF, BLTP1, C5, CBFA2T2, CBLL1, CCL25, CDC20, CDC42EP1, CDH3, CDHR1, CEP72, CEP76, CLPX, CLTA,
COTL1, CREB1, CROCC, CXCL10, CXCL11, CYP51A1, DCAF10, DLEC1, DLGAP4, DMWD, DNMT3L, DSG2, DSP, DYRK1B, ELK4, EP400, EPN2, EPOR, ERLIN1, FAIM, GRID2, HSD17B11, ITGB5, ITGB6, JUN,
LMO4, MAIP1, MARS1, NOSIP, PSMB10, RAB3GAP2, RBM15B, RELB, RPA2, SLC14A2

Down-regulated or lower (37):
- AKR7A3 (aldo-keto reductase family 7 member A3)
- PAGR1 (PAXIP1 associated glutamate rich protein 1)
- SMYD3 (SET and MYND domain containing 3)
- SNTB2 (syntrophin beta 2)
- CDC16 (cell division cycle 16)
- BBIP1 (BBSome interacting protein 1)
- EML3 (EMAP like 3)
- CTTN (cortactin)
- CEP57 (centrosomal protein 57)
- ALDH6A1 (aldehyde dehydrogenase 6 family member A1)
- CD53 (CD53 molecule)
- HADHA (hydroxyacyl-CoA dehydrogenase trifunctional multienzyme complex subunit alpha)
- MELK (maternal embryonic leucine zipper kinase)
- CD55 (CD55 molecule (Cromer blood group))
- ADK (adenosine kinase)
- BEND5 (BEN domain containing 5)
- CLCC1 (chloride channel CLIC like 1)
- PYGL (glycogen phosphorylase L)
- AKAP17A (A-kinase anchoring protein 17A)
- BZW1 (basic leucine zipper and W2 domains 1)
- CHD8 (chromodomain helicase DNA binding protein 8)
- PGRMC1 (progesterone receptor membrane component 1)
- ERN1 (endoplasmic reticulum to nucleus signaling 1)
- SEC61A2 (SEC61 translocon subunit alpha 2)
- PDE4DIP (phosphodiesterase 4D interacting protein)
- CDH2 (cadherin 2)
- DYRK1A (dual specificity tyrosine phosphorylation regulated kinase 1A)
- CENPC (centromere protein C)
- AFF1 (ALF transcription elongation factor 1)
- BLK (BLK proto-oncogene, Src family tyrosine kinase)
- CNPY2 (canopy FGF signaling regulator 2)
- CCKBR (cholecystokinin B receptor)
- DNAJC1 (DnaJ heat shock protein family (Hsp40) member C1)
- HFE (homeostatic iron regulator)
- CADM4 (cell adhesion molecule 4)
- COL11A2 (collagen type XI alpha 2 chain)
- AAK1 (AP2 associated kinase 1)
